Organism: Homo sapiens
Source: Enrichr library L1000 Kinase and GPCR Perturbations
Set type: genes differentially expressed after knockdown, knockout, mutation or overexpression of the named gene
Resource: https://clue.io/

Up-regulated or higher (300):
ADAM30, ADAM5, ADCY8, ADCYAP1R1, ADGRB3, ADGRV1, ADRA1A, AKAP5, AKAP6, AKIRIN2-AS1, APC, API5, ARID1A, ASCL2, ATF7, ATP1B4, ATP2B3, ATXN8OS, B3GALT1, BAZ1B, BAZ2B, BCO1, BRD4, BRINP2, BSN,
BTC, BTN2A3P, C3orf36, C6orf47, CACNA1G, CADPS, CC2D1A, CCDC82, CDK13, CDK5R2, CEACAM21, CELF3, CHD4, CHD9, CHIA, CHRNA4, CHRNB4, CIITA, CLCA2, CLOCK, CLTC, CLUH, CNGA3, CNGB3, CNOT4,
CPLANE2, CRYBA1, CRYGA, CYP2U1, DCAF4, DCHS2, DDX28, DHX34, DIAPH2-AS1, DIS3, DMWD, DNAJC2, DNAJC28, DOP1A, DPP6, DPYSL4, DST, DYRK1A, E2F2, EFR3B, ELAVL2, EPHA5, EPS15L1, ERC1, ERC2-IT1,
FAM13C, FASLG, FBXO9, FBXW10B, FEM1B, FEZF2, FKRP, FLJ21369, FOXE3, FOXL1, FRMPD4, FRYL, GAB1, GJA9, GLI1, GNAO1, GPER1, GPR135, GPR25, GPR31, GPR32, GPR75, GPR85, GRIA3, GRK3,
GRM7, GRM8, HCRT, HCRTR1, HES2, HEXA-AS1, HNF4G, HPCAL4, HS3ST3B1, HSPA12A, HTT, IFNA5, IQCE, IQSEC2, ISG20L2, ITSN1, KCNA2, KCNB2, KCNC1, KCNV1, KDM2A, KIAA0408, KIAA1549L, KIF25-AS1, KLF8,
KPNA6, LAMA1, LBX1, LFNG, LGI1, LINC00652, LMTK2, LOC100130331, LOC100507164, LOC257152, LPAL2, LRAT, LRCH1, MAU2, MCF2, MCM3AP, MED14, MEGF8, METTL13, MIP, MLL4, MON1B, MORC1, MROH9, MTMR8,
MTMR9, MUSK, MYEF2, N4BP1, NCOR2, NIPBL, NOP14-AS1, NOP16, NPHP1, NPY2R, NR2E1, NR3C1, NRP2, NTN3, NTRK3, NTSR2, NUCLEOLIN, NUDT7, NUFIP1, OPRM1, OR2B2, OR2F1, OR2J2, OR52A1, OSBPL7,
OTOF, OTUD4, PAX4, PCDHGA11, PDE4DIP, PDZD7, PHF24, PHF3, PHKG2, PHLPP2, PHTF1, PLA2R1, POFUT2, POLR1C, PPARA, PPP1R37, PPP4R4, PRKRIP1, PRO2964, PRUNE1, PTCH1, PTCH2, PTPRN, PTPRN2, PURG,
PVT1, R3HCC1L, RAB3GAP1, RAB3GAP2, RANBP10, RARS2, RBM12B-AS1, RBM26, RBM34, RFPL1S, RFXAP, RGS12, RGS6, RIMS2, RNF6, RPA4, RPL7, RPS15, RPS19, RPS24, RPS28, RRP1, RSRC2, RUNX2, RYR2,
SCIN, SCN10A, SCRN3, SEMA3D, SENP6, SGSM2, SH3BP1, SIGLEC8, SIK2, SLC13A2, SLC25A42, SLC6A2, SLTM, SMARCA5, SP100, SP3P, SPHK2, SRGAP3, SRRT, SSX7, STARD7, SUPT20H, SYF2, SYNJ1, TAF4B,
TAOK2, TAPT1, TAS2R8, TBC1D2B, TBX1, TCL6, TCP10L3, TEX15, THPO, TMSB10, TNNI3K, TNPO2, TP63, TPT1, TRAF6, TRIM26, TRIM48, TRIM62, TRPC5, TRPM3, TRPV5, U2AF2, UBC, UBE3A, URB1,
WAPL, WDR44, WHRN, WSCD2, XRCC1, ZBTB3, ZBTB7A, ZC3H15, ZCCHC8, ZNF112, ZNF134, ZNF142, ZNF155, ZNF195, ZNF222, ZNF223, ZNF224, ZNF235, ZNF324, ZNF484, ZNF576, ZNF614, ZNF749, ZNF75D, ZXDB

Down-regulated or lower (300):
LOC100506571, AMBP, ZNF280B, ONECUT1, MAP4K2, RIN3, DCAF15, ZNF197, GFER, LCMT1, COQ7, MIIP, KCNAB3, FBXL8, PAPPA2, RPS6, FOXP3, KRT3, DRG2, UBE2D4, CCHCR1, SENP2, CCDC134, SIRT5, IL17RC,
MVK, NENF, OPRL1, OXCT2, ZMAT5, RDH8, PDK3, NUDT2, NIPSNAP1, GSN-AS1, RPS4X, CENPO, LRRC20, RPS14, SNX29, THOC5, FAM76A, PKD2L1, TBL3, APOM, ASMTL-AS1, COL19A1, KCNA10, RPLP0, RPN1,
RASGRP2, C14orf93, TAFAZZIN, SLC16A8, GUK1, S100A5, GDF5, TRAIP, DUS2, FAM66D, C16orf95, TPSD1, NUP214, TUBA3C, COTL1, CCT6B, DHRS12, COLQ, DUS4L, ABCB8, PIGO, STAMBP, GALK1, HAUS5, IRS4,
LAMTOR2, OCLM, PEX16, ZCWPW1, TADA2A, RECQL5, SLC66A3, LOC100129250, TCP11, MKRN3, CACNA1S, WDR76, OR3A2, HEMK1, GDF11, ANKMY1, POT1, MPPED1, CCDC57, ZNF76, DTX2P1-UPK3BP1-PMS2P11, IGHG1, FBXO24, GJA8, LOC100507284,
RAD51, MKS1, C6orf15, CRYGC, CAPN11, DDO, PLPPR2, ATP1B1, SSNA1, RBP3, SLC25A30, ZIC4, RRP7A, DPYSL2, QTGAL, BTBD7, CHRNG, MOSPD3, PARD6A, THTPA, SDHC, FRAS1, LMAN2, ADAMTS13, OCEL1,
CACFD1, TTLL12, EIPR1, YIF1B, SFI1, FGF18, STK11, HFE, AMIGO2, PHF7, WRAP53, ARHGAP10, HOXC5, TSR3, IL21, ODAD2, SIRT6, MED27, LPAR4, ANGPT4, SLC2A11, B4GALNT1, SLC24A1, DTNB, TXNRD2,
KCNA4, F2RL3, GRK1, MAP2K2, EXOC6B, CACNG5, KDM4D, SMARCC1, ACTR5, MYL3, CDT1, TOP3A, LOC79999, TIMM17B, FSTL4, CD68, ZC4H2, CFAP410, SGF29, ACTL7B, OXT, LGALS14, TMEM258, BOP1, TOMM22,
HTR1D, APOOL, DKFZP434A062, KSR1, CDC23, CDKN2D, TBL2, RAD51B, TNFRSF8, ITPK1, CTNNA1, ARK2N, NEURL1, BMP3, NKX2-8, PCDHA2, E2F1, HMGB3P1, CHRM4, ASIC4, RXRB, LIG3, BRF1, BIRC5, AGAP2,
GEMIN7, HIVEP3, IGSF9B, RABGGTA, NCAPH2, TNK2, SIVA1, AVPR2, HOXC11, FSHR, OR2S2, ACAD10, FUT5, SLC25A23, NPPA, CPN1, PSG11, TPSG1, SLC2A4, ERICH1, ZNF639, DCAF1, KCNK13, EXD3, ATG10,
DOK2, MADCAM1, PSME1, RPS17, GUCA1B, UBXN6, BIN3-IT1, CHRNA2, PPIEL, HMGCL, EXOSC7, IMPG2, OR10H1, SIL1, TIMELESS, CEP72, CCDC9, ADAMTSL4, POMT2, TRIM17, DENND6B, PARP1, BNIP1, WNT7A, WDTC1,
PCDHA3, PSME2, H2BC11, RBMS2, PRAMEF12, MPL, CST8, RPL8, ZSCAN2, GABRR2, NCLN, PTPRS, PPCDC, EFCAB11, HSPB1, GAMT, ZNF280A, ZNF205-AS1, NT5C, AKAP3, KIAA0586, SOCS3, ECH1, APAF1, PIK3R5,
SLC25A40, XCR1, FRS3, CXCR1, RPSA, CDC25C, RMDN1, RTEL1, CCIN, CYLC1, POLG2, UCP3, NAA80, TUB, CEP250, CRYGB, SEC22A, LYZL6, ANGEL2, MYH15, NAGLU, MKRN7P, SNX6, NR6A1, PSMD4

Gene list: LIMK2 knockdown 96h A549
